AF-16-GB72_10uM
Homo sapiens, Harmonizome dataset NIBR DRUG-seq U2OS MoA Box Gene Expression Profiles

Dose=10uM, SR9238, LXR inverse agonist;Inverse agonist of LXR;NR1H3 gene modulator targeting NR1H2, NR1H3 (Novartis, 71478195)

Link: https://pubchem.ncbi.nlm.nih.gov/compound/71478195
Set type: drug perturbation
Association: gene-drug perturbation associations by differential expression of gene following drug perturbation
Measurement: gene expression by RNA-seq

Increased expression (35):
MYL6, ERG28, FDFT1, MT1E, FDPS, SH3D19, TMSB10, PFDN2, MVD, RPL18, TMEM258, RPLP1, LSM7, RPS5, RPL23, COX8A, RPL18A, RPL27A, SERF2, C19orf33, SNRPD2, LAMTOR4, HSPA1A, ZNF425, PGK1,
NSDHL, RPS16, FAU, RPL35, RPLP2, RPL27, LOC112694756, RPS9, NDUFA11, PFDN5

Decreased expression (18):
LPCAT3, SREBF1, PMEPA1, COL4A2, COL1A1, CLU, CTSB, PNPLA2, LOXL4, TCF15, DEPP1, THY1, PTK2, CHTF18, CALB2, ADGRE5, CSRNP1, MRRF
